Set: Fluticasone
Species: Homo sapiens
Database: Enrichr library Proteomics Drug Atlas 2023
Set type: proteins whose abundance changes after treatment with a compound
Resource: https://www.nature.com/articles/s41587-022-01539-0

Up-regulated or higher (144):
- AKAP12 (A-kinase anchoring protein 12)
- APOE (apolipoprotein E)
- ARHGAP44 (Rho GTPase activating protein 44)
- ARL6IP6 (ARF like GTPase 6 interacting protein 6)
- ASNSD1 (asparagine synthetase domain containing 1)
- ATM (ATM serine/threonine kinase)
- BAD (BCL2 associated agonist of cell death)
- BCL3 (BCL3 transcription coactivator)
- BEND7 (BEN domain containing 7)
- BNIP2 (BCL2 interacting protein 2)
- BRF1 (BRF1 general transcription factor IIIB subunit)
- C4BPA (complement component 4 binding protein alpha)
- CCDC102A (coiled-coil domain containing 102A)
- CCDC138 (coiled-coil domain containing 138)
- CCDC167 (coiled-coil domain containing 167)
- CCHCR1 (coiled-coil alpha-helical rod protein 1)
- CDK3 (cyclin dependent kinase 3)
- CEBPZOS (CEBPZ opposite strand)
- CHDH (choline dehydrogenase)
- CMIP (c-Maf inducing protein)
- CNEP1R1 (CTD nuclear envelope phosphatase 1 regulatory subunit 1)
- CNTROB (centrobin, centriole duplication and spindle assembly protein)
- COBL (cordon-bleu WH2 repeat protein)
- COL5A1 (collagen type V alpha 1 chain)
- CRY1 (cryptochrome circadian regulator 1)
- CRY2 (cryptochrome circadian regulator 2)
- CYB5A (cytochrome b5 type A)
- CYBA (cytochrome b-245 alpha chain)
- CYP24A1 (cytochrome P450 family 24 subfamily A member 1)
- CYP51A1 (cytochrome P450 family 51 subfamily A member 1)
- DAD1 (defender against cell death 1)
- DDX60L (DExD/H-box 60 like)
- DGKH (diacylglycerol kinase eta)
- DNAH6 (dynein axonemal heavy chain 6)
- DNAJA3 (DnaJ heat shock protein family (Hsp40) member A3)
- DPH7 (diphthamide biosynthesis 7)
- E2F2 (E2F transcription factor 2)
- EHD2 (EH domain containing 2)
- ENO1 (enolase 1)
- FAM135B (family with sequence similarity 135 member B)
- FAM162A (family with sequence similarity 162 member A)
- FASTK (Fas activated serine/threonine kinase)
- FBXL3 (F-box and leucine rich repeat protein 3)
- FHOD3 (formin homology 2 domain containing 3)
- FKBP5 (FKBP prolyl isomerase 5)
- FSTL1 (follistatin like 1)
- GABARAPL1 (GABA type A receptor associated protein like 1)
- GATD1 (glutamine amidotransferase class 1 domain containing 1)
- GDE1 (glycerophosphodiester phosphodiesterase 1)
- GFOD2 (Gfo/Idh/MocA-like oxidoreductase domain containing 2)
- GKAP1 (G kinase anchoring protein 1)
- GNG5 (G protein subunit gamma 5)
- GPN2 (GPN-loop GTPase 2)
- GPRC5A (G protein-coupled receptor class C group 5 member A)
- GPRIN1 (G protein regulated inducer of neurite outgrowth 1)
- HBA1 (hemoglobin subunit alpha 1)
- HIPK3 (homeodomain interacting protein kinase 3)
- HMGCR (3-hydroxy-3-methylglutaryl-CoA reductase)
- HMGCS1 (3-hydroxy-3-methylglutaryl-CoA synthase 1)
- HNRNPA1 (heterogeneous nuclear ribonucleoprotein A1)
- ICAM1 (intercellular adhesion molecule 1)
- IFFO2 (intermediate filament family orphan 2)
- IGFBP5 (insulin like growth factor binding protein 5)
- INPP5J (inositol polyphosphate-5-phosphatase J)
- JMJD8 (jumonji domain containing 8)
- JPT1 (Jupiter microtubule associated homolog 1)
- JRKL (JRK like)
- KDM5D (lysine demethylase 5D)
- KIAA0753 (KIAA0753)
- KLF10 (KLF transcription factor 10)
- LAGE3 (L antigen family member 3)
- LRP4 (LDL receptor related protein 4)
- LYST (lysosomal trafficking regulator)
- M1AP (meiosis 1 associated protein)
- MED26 (mediator complex subunit 26)
- MED31 (mediator complex subunit 31)
- MEX3C (mex-3 RNA binding family member C)
- MMP15 (matrix metallopeptidase 15)
- MPDZ (multiple PDZ domain crumbs cell polarity complex component)
- MRPS24 (mitochondrial ribosomal protein S24)
- MT1E (metallothionein 1E)
- MT1F (metallothionein 1F)
- MT1X (metallothionein 1X)
- MT2A (metallothionein 2A)
- MTERF2 (mitochondrial transcription termination factor 2)
- MYO9A (myosin IXA)
- MYORG (myogenesis regulating glycosidase)
- NABP2 (nucleic acid binding protein 2)
- NDUFAF6 (NADH:ubiquinone oxidoreductase complex assembly factor 6)
- NEDD8 (NEDD8 ubiquitin like modifier)
- NMU (neuromedin U)
- NOP10 (NOP10 ribonucleoprotein)
- NPHP3 (nephrocystin 3)
- PARP16 (poly(ADP-ribose) polymerase family member 16)
- PCSK9 (proprotein convertase subtilisin/kexin type 9)
- PER1 (period circadian regulator 1)
- PIP (prolactin induced protein)
- PIP4P2 (phosphatidylinositol-4,5-bisphosphate 4-phosphatase 2)
- PITPNC1 (phosphatidylinositol transfer protein cytoplasmic 1)
- PPP2R3A (protein phosphatase 2 regulatory subunit B''alpha)
- PRKCH (protein kinase C eta)
- PSEN2 (presenilin 2)
- PTGES (prostaglandin E synthase)
- PTP4A2 (protein tyrosine phosphatase 4A2)
- PUM2 (pumilio RNA binding family member 2)
- RAB27B (RAB27B, member RAS oncogene family)
- RAB3D (RAB3D, member RAS oncogene family)
- RASSF1 (Ras association domain family member 1)
- REV3L (REV3 like, DNA directed polymerase zeta catalytic subunit)
- RMND5B (required for meiotic nuclear division 5 homolog B)
- RNF13 (ring finger protein 13)
- RNF130 (ring finger protein 130)
- RNF7 (ring finger protein 7)
- RPL14 (ribosomal protein L14)
- RPL26 (ribosomal protein L26)
- RPL36AL (ribosomal protein L36a like)
- RPUSD4 (RNA pseudouridine synthase D4)
- RTN4R (reticulon 4 receptor)
- SDR16C5 (short chain dehydrogenase/reductase family 16C member 5)
- SGMS2 (sphingomyelin synthase 2)
- SH3TC2 (SH3 domain and tetratricopeptide repeats 2)
- SIGIRR (single Ig and TIR domain containing)
- SIGMAR1 (sigma receptor chaperone 1)
- SLC31A1 (solute carrier family 31 member 1)
- SLC6A17 (solute carrier family 6 member 17)
- SP100 (SP100 nuclear body protein)
- SREBF1 (sterol regulatory element binding transcription factor 1)
- ST3GAL4 (ST3 beta-galactoside alpha-2,3-sialyltransferase 4)
- SUMO1 (small ubiquitin like modifier 1)
- TAF8 (TATA-box binding protein associated factor 8)
- TCHP (trichoplein keratin filament binding)
- TIMM22 (translocase of inner mitochondrial membrane 22)
- TIMM8B (translocase of inner mitochondrial membrane 8 homolog B)
- TM7SF3 (transmembrane 7 superfamily member 3)
- TMEM135 (transmembrane protein 135)
- TMEM222 (transmembrane protein 222)
- TNS4 (tensin 4)
- TPCN1 (two pore segment channel 1)
- TPM4 (tropomyosin 4)
- TTC39B (tetratricopeptide repeat domain 39B)
- TTYH3 (tweety family member 3)
- UBE2E2 (ubiquitin conjugating enzyme E2 E2)
- UROS (uroporphyrinogen III synthase)
- WNT10B (Wnt family member 10B)

Down-regulated or lower (142):
ACTBL2 ADAM19 ANKRD44 AP4S1 ATXN1L BHLHA15 BHLHE40 BICRAL CASP10 CCDC15 CCDC90B CCM2 CES2 CHAC1 CHMP6 CLASP2 CLTA COMMD6 COX16 CRPPA DCAF17 DESI2 DIPK1B DMAC2L DOCK11
DOLK DPY30 DTNB ELK1 ELK3 ENTPD7 ERCC6 F2R FAM110A FANCL FAT2 FBRSL1 FMNL1 FSIP2 FXN GALNT14 HGH1 HRAS HSPA1L ITFG2 ITPKB KLHL15 KPTN LDHD LMOD1
LZTR1 MACF1 MAFF MAP2 MARK4 MARVELD3 MBOAT2 METTL22 MIGA2 MLLT3 MOB3A MR1 MRFAP1 MRPL50 MSH5 MSX1 MTUS2 MYRF NKAPD1 NOVA1 NPHP1 NPTN NR1D1 NR1D2 NR3C1
NUDT12 NUDT14 ODF2L OPA3 OSBPL7 OTUB2 PHLPP2 PIM3 POLL PPP2R2D PSAP PTPN21 PWWP3B PXN R3HDM2 RAB24 RBAK RBM3 REX1BD RGL2 RNPEPL1 RPGRIP1L SARAF SKIL SLC38A12
SLC71A2 SMIM26 SPATA20 SRRD STMN1 SYNE1 TAF10 TBC1D31 TCOF1 TFPT TMEM120A TMEM184B TNIP2 TNNI3 TOR3A TRAK2 TRIAP1 TRMT11 TRMT2B TTLL4 TVP23C UBN2 UBOX5 VAV1 VCF1
VEZT WWC3 XRCC5 ZBED5 ZBTB44 ZBTB49 ZDHHC8 ZMAT5 ZNF428 ZNF431 ZNF483 ZNF503 ZNF525 ZNF551 ZNF724 ZNF92 ZWINT
